# RDH10

Organism: Homo sapiens
Source: CM4AI KOLF21J CRISPRi Gene Perturbation Atlas, Harmonizome

Up-regulated genes (221):
SERPINA12, SLC37A2, SACK1C, NMUR2, WDHD1, SYT5, CALHM4, HLA-DOB, SPINT3, GMFG, KRTAP5-11, H3C14, CACNA2D4, CMTM2, ENTHD1, CNR2, GH1, GON4L, ADAMTSL1, MYBPC1, SLC10A5, CLMB, SLC30A2, GNG2, C17orf113,
HKDC1, ATP13A5, PMEPA1, CERKL, C1orf105, NDRG4, CIB4, PGLYRP2, BTG4, PLXNA1, CLNK, CATSPERT, FCHO2, ZNF98, DEPP1, CEP295, ORM2, SLC29A2, ELFN2, F5, DMRT1, LDLRAD2, SPATA3, NDUFA9, TBC1D10C,
DNAJC5G, NYX, KCTD19, LY96, SLC9D1, LYN, MACF1, NTRK3, NHLRC4, SLC28A3, USPL1, TBC1D3I, AQP6, RTBDN, LY86, VCX3B, SIX4, ABCA10, SNTN, FCER1G, ZNF80, ZNF831, ROR2, IRX4, PCDHGB1,
MAEL, NAAA, CDC34, GNAT2, ESPNL, SFTPB, NLRP7, MAFF, SIRAL2, NOXO1, UBE2L5, TSNAXIP1, UMODL1, NWD2, SRARP, SOX6, MAGEB17, GBP6, GOLGA8N, SKOR2, FRG2C, MS4A18, LY6G6D, UBR4, DEFB124,
ZC3H12B, STAP1, ARSI, THPO, ATP11C, NR4A3, OR9Q1, C3AR1, ZACN, GSTA1, FGF18, DEFB135, CARD9, NACA, SMIM38, CD34, CPNE9, VAV1, LIPK, CCDC154, TMEM235, LRTM3, TLE5, DEFB134, SMKR1,
CFAP276, SMIM5, CENPL, SELPLG, POU4F1, FADS6, CCDC27, GPR17, CLDN9, BET1, UHRF1, C9orf43, CDH19, TMEM121, TLE7, FAM156B, ZBTB25, AXDND1, PCDHA7, ITGAL, ISM2, CFAP107, IDI2, OR52H1, SARNP,
GNG8, C22orf42, SLC23A3, TAS2R46, PTH2, KMO, UTP6, LRRFIP2, SLC30A6, TDRD1, CCNA1, VEGFD, NKX1-2, TNFSF8, SCGB3A1, PPP1R3C, ERVK3-1, CD8B, CSPG4, TNFSF15, CS, TEX26, ZMYND15, COL7A1, BRICD5,
DLX3, GCOM1, FHIP1A, DNAAF1, MYH7B, CD79A, MAB21L3, PCDHGB5, SULT2A1, CATSPERH, SP6, C1orf210, ATP10B, GALR2, OIT3, RIN1, PRDM8, C6, LOC124906892, VARS2, MAGEA2B, PDE1B, EIF2AK1, MUC6, SH2D6,
CYYR1, CA5A, THRSP, PTGER1, CEACAM20, NRSN1, CD22, PLEKHG7, SPAG8, RHEX, F13B, TIGIT, ALOXE3, KHDC1L, AOC1, BTNL9, HEATR9, CCNB3, ENTREP1, EPHB3, WDR38
